Organism: Homo sapiens
Source: Harmonizome dataset LINCS L1000 CMAP Signatures of Differentially Expressed Genes for Small Molecules
Set type: small molecule perturbation
Association: gene-small molecule associations by differential expression of gene following small molecule perturbation
Measurement: gene expression by L1000 assay

Increased expression (39):
MME, RGCC, PXMP2, MT1E, SERINC5, ATF3, FSD1, GCLC, SERPINA1, TF, AKR1C3, SOX11, CA2, EREG, SELENOP, IVNS1ABP, BEX4, DEPP1, NSG1, ADM, SCNN1A, SERPINA3, BLNK, CCL20, ALDOB,
CD52, MAP7, FOXF1, H1-2, SLC35A3, XIST, TBX2, SERPINE1, AKR1C2, CLTC, AKR1C1, KLF6, ANXA10, AREG

Decreased expression (32):
- 1060P11.3
- AGR2 (anterior gradient 2, protein disulphide isomerase family member)
- ANKRD10 (ankyrin repeat domain 10)
- CALD1 (caldesmon 1)
- CCL5 (C-C motif chemokine ligand 5)
- CITED2 (Cbp/p300 interacting transactivator with ED-rich tail 2)
- CLU (clusterin)
- CST1 (cystatin SN)
- DLG5 (discs large MAGUK scaffold protein 5)
- DMD (dystrophin)
- ENC1 (ectodermal-neural cortex 1)
- GALNT1 (polypeptide N-acetylgalactosaminyltransferase 1)
- GOLGA8A (golgin A8 family member A)
- HOXC6 (homeobox C6)
- HSPA1A (heat shock protein family A (Hsp70) member 1A)
- MERTK (MER proto-oncogene, tyrosine kinase)
- METRN (meteorin, glial cell differentiation regulator)
- MGP (matrix Gla protein)
- MMP9 (matrix metallopeptidase 9)
- NEDD9 (neural precursor cell expressed, developmentally down-regulated 9)
- NKG7 (natural killer cell granule protein 7)
- PAICS (phosphoribosylaminoimidazole carboxylase and phosphoribosylaminoimidazolesuccinocarboxamide synthase)
- PDE4D (phosphodiesterase 4D)
- PNISR (PNN interacting serine and arginine rich protein)
- RPS11 (ribosomal protein S11)
- SMARCD3 (SWI/SNF related BAF chromatin remodeling complex subunit D3)
- STOM (stomatin)
- SVIL (supervillin)
- TARP (TCR gamma alternate reading frame protein)
- TESC (tescalcin)
- TSPYL5 (TSPY like 5)
- USP48 (ubiquitin specific peptidase 48)

Gene list: BRD-K17739445_-666_HEPG2_6.0_h_10.0_um
